Organism: Mus musculus
Source: Enrichr library Gene Perturbations from GEO
Set type: genes differentially expressed after knockdown, knockout, mutation or overexpression of the named gene
Resource: http://www.ncbi.nlm.nih.gov/geo/

Up-regulated or higher (221):
1700091H14Rik, 1810010H24Rik, 2810408A11Rik, 5730408K05Rik, 8030474K03Rik, 9430025C20Rik, A2m, Ablim2, Adam23, Adra2b, Adss1, Aire, Ak8, Aldh1l1, Aldoc, Ankrd13d, Aplp1, Apoc1, Ascc1, Atf3, Atp1b2, Azin2, B230325K18Rik, B330016D10Rik, B4galnt2,
Baiap2l1, Birc2, Bnip3, Btbd35f12, Btbd35f2, Btbd35f5, C1qtnf12, C2, C8g, Ca4, Calca, Ccn2, Chac1, Cldn6, Clybl, Cmbl, Cntd1, Coq8a, Cox7a2l, Coxfa4l2, Cpt1b, Crip1, Crtac1, Ctsc, Ctsh,
Cyfip2, Cyp4f13, Dab1, Dact1, Ddx4, Des, Dhrs7, Dmc1, Dnajc6, Dusp1, Dync2li1, Entrep1, Epcam, Esam, Exoc6, F630048H11Rik, Fabp3, Fos, Fosb, Fuca2, Gadd45b, Gldc, Gm10670, Gm14632, Gm2a,
Gm8159, GMCL1L, Gna14, Got1l1, Gpc3, Grik4, Hacl1, Havcr1, Hpn, Hspa12a, Igfbp2, Igsf21, Immp2l, Iqcb1, Kcnip2, Klf2, Klf4, Klf6, Krt19, Large2, Lcorl, Liph, LOC100048884, Lpcat2, Lrrc34,
Mctp2, Meiob, Mir680-1, Mir680-2, Mlycd, Mov10l1, Msi1, Mup7, Mycn, Myrfl, Ndrg1, Nr4a1, Nrbp2, Optn, Or4k36, Or5p61, P4ha1, Pcbd1, Pck2, Pde4d, Pde8a, Pdk1, Pdk4, Pef1, Pfkl,
Phyh, Phyhd1, Pkn3, Pla2g5, Plaat3, Pltp, Polr3gl, Potefam3a, Ppfibp2, Ppm1j, Prkcb, Prmt7, Prmt8, Pycr1, Pygl, Pygm, Qprt, Rasgrp4, Rdh11, Rgcc, Rgs22, Rhob, Zfp36, Rnu1b6, Rnu2-10,
Rnu5g, Rny1, Rpl22l1, Rps23rg1, Rras, S100a1, Sgce, Sh3gl2, Slain1, Slc25a30, Slc35f2, Slc44a3, Slc68a1, Smagp, Snora21, Snora28, Snora31, Snora33, Snora44, Snora61, Snora69, Snora73a, Snora74a, Snora75, Snord115,
Snord116, Snord118, Snord3a, Snord3b4, Snrpn, Sptb, St6galnac3, Stag3, Svop, Sycp3, Tgm2, Tm7sf2, Tmem269, Tmem35b, Tpd52, Trh, Usp28, Vaultrc5, Vmn1r-ps79, Vmn1r111, Vmn1r132, Vmn1r142, Vmn1r149, Vmn1r151, Vmn1r152,
Vmn1r155, Vmn1r158, Vmn1r159, Vmn1r165, Vmn1r179, Vmn1r2, Vmn1r246, Vmn1r93, Vmn2r1, Vmn2r30, Vmn2r33, Vmn2r34, Vmn2r35, Vmn2r37, Vmn2r42, Vmn2r43, Vmn2r48, Vmn2r51, Vmn2r84, Zc3h6, Zcwpw1

Down-regulated or lower (379):
Sqor, Antxr2, Tcstv1a, Gm9927, Casp4, Lonrf3, Tnfrsf23, Tlr3, Ankzf1, Snai2, Zfhx4, Nefh, Tmed5, Mid2, Slc36a4, Havcr2, Arg2, BC023105, Hs6st2, Casp8, Nr2f1, Acsbg3, Il1rl1, Alcam, Aff2,
Prkd1, Gbp11, Calcoco2, Crygd, Dlx2, Myo19, Aebp1, Tcstv3, Frmd4a, Zdhhc23, Fxyd5, Rab7b, Gask1b, Inhba, Rmdn2, Mir20a, Gm1995, Cyb5d1, Zp3, Mmp3, Casq1, Herc6, 3830403N18Rik, Clmp, C3ar1,
Calcrl, Cybb, Tgfb3, Dpp7, Lpl, Lgals3bp, Slc4a2, Rtp4, Ddc, Tmem92, Cd80, Lrrc49, Clcn5, Sh3kbp1, Cdh11, A530040E14Rik, Akr1c18, Apln, Layn, Gm4971, Pramel6, Twist2, Gsto1, Arhgdib, Parp8,
Ptpn22, H2-Q5, Srrt, Klra4, Tdpoz7, Krtap4-20, Tmem176b, Gypc, Plscr2, Eif1ad7, Ifi205, Tdpoz2, Ifit1, Nup62cl, Adgrl3, Tcstv5a, Sgcd, Helz2, Plekhg1, Ada, Oaf, S100a4, Serpinb9, Pramel17, Apbb1ip,
Usp18, Zfp353-ps, Cavin3, Defb25, H2-M5, Eif1ad6, Eef1akmt1, Pla2g4a, Alppl2, Igfbp6, Mlkl, Lrch2, Gxylt2, Ereg, Pop1, Rigi, Stc1, Obox6, Ccl7, BC147527, Setd1b, Duxbl1, Slc25a24, Plau, Mageb16-ps1,
BC080695, Timp2, Gria3, Ifi27, Gulp1, Zfand2a, Mup6, Prrx1, Mbnl1, 2410137M14Rik, Oas1g, Speer8-ps1, Six1, Flnc, Colec12, Mir19b-1, Zfp758, Mboat1, Oas1b, Ifit3b, Gpr149, Slc25a10, Cav1, 9330159F19Rik, Wls,
Vcan, AI607873, Sdc2, H2ac1, Prmt1, Osmr, Ubtfl1, Arl14epl, Loxl4, Cyp2j6, Nfam1, Arsb, Setd7, Anxa3, Gm5891, Cpb2, B230217C12Rik, Pcdh19, Met, Csf1, Ppargc1a, U90926, Efemp1, Steap3, Ppbp,
Antxr1, Mest, Fbln5, Cd44, Smad3, Smpdl3b, Zfp560, Cavin2, Gm8221, Krtap4-9, Fam149a, Osr1, Il33, Casp12, Serpinb8, Naf1, Mpdz, Ankrd1, Scara3, Tcstv2c, Prl2c3, Cdk14, Sox9, Sh2d1b1, Slc30a4,
Plxdc2, Ifi202b, Sgms2, Vmn2r79, Usp17lc, Cpne2, Serpinb9b, Msantd5f6, Vgll3, Samd9l, Gsta3, Tdpoz8, Cdh2, Necab1, Accsl, Map6, BC080696, Usp17lb, Tmprss11f, Prl2c5, Msln, Ahnak2, Xlr, Lacc1, Gen1,
Tlr4, Or1e1c, Scrn1, Hivep2, 4930515G13Rik, Asb12, Axl, Prrg4, Ccl3, Npn2, Mfsd2a, Irgm1, Ifi35, Apol7b, Lox, Cdkl5, Anxa1, Uprt, Ehd2, Emp3, Ifi44, Zfp352, Zscan4b, Fmr1nb, Neto2,
Dhrs9, Arhgef26, Cd34, Nrp1, Atp10a, Grem1, Ifi209, Krt17, Eif1ad15, Sema3c, Slfn9, Gm4567, Gli3, Rbbp6, Lif, Slit2, Pik3r3, Il18, Naalad2, Mx2, Ddr2, Sp110, Arxes1, Cav2, Serpinb6c,
Mmp10, Mrgpra9, Ifit3, Parp12, Klk10, Zfhx2os, Ttpal, Tnc, Aoah, C3, Endod1, Ehd3, Rhoj, Masp1, Tcf19, Flrt2, Trim30a, D17H6S56E-5, Wdr46, Cd53, Stox1, Oas2, Pcdh7, Myot, Arhgap6,
Rragb, Tes, Gabra1, Gdf11, Gm16367, Slc14a1, Akr1b10, Sntb1, Gap43, Nat8f2, Nbea, Ptprz1, Fam171b, Abcb1b, Sema3a, Clgn, Alyreffm9, Ncs1, Capn6, Trpa1, Itpripl2, Slc51a, Igfbp3, Epb41l3, Fads3,
Tnfaip2, Ly96, Nr2f2, Trim30d, Pramel19, Spopfm2, Tdpoz3, Serpinf1, Bex6, Sting1, Ankrd22, Arhgef12, Pcdh18, Tnfrsf22, Frk, Dpysl3, Bche, Kitl, Acta2, Lrrn4, Ifi211, Klra22, Or8b35, Usp17ld, Psma8,
Ifi203, Pdgfc, Gm13043, Usp17la, Thy1, Gprc5b, Cobll1, Rbms3, Angptl2, Acsl5, Ccl2, Gbp9, Pramel48, H2bc1, Hoxa5, Ifit2, Sp100, Ccnd2, Fbln2, Ube4a, Lpar4, Calhm5, Ank, Chrm3, Ankrd45,
Cwc22, Tcp11x2, Pear1, Ngf

Gene set: Prmt1 KD mouse GSE37060 sample 1666
Study: GSE37060
